spiradoline-3818
Homo sapiens, Harmonizome dataset CMAP Signatures of Differentially Expressed Genes for Small Molecules

Set type: small molecule perturbation
Association: gene-small molecule associations by differential expression of gene following small molecule perturbation
Measurement: gene expression by microarray

Increased expression (99):
- SMG7 (SMG7 nonsense mediated mRNA decay factor)
- RNF126P1 (ring finger protein 126 pseudogene 1)
- UNC5C (unc-5 netrin receptor C)
- NRP2 (neuropilin 2)
- CDKN1C (cyclin dependent kinase inhibitor 1C)
- SSTR2 (somatostatin receptor 2)
- NPHP1 (nephrocystin 1)
- PHLPP2 (PH domain and leucine rich repeat protein phosphatase 2)
- CLCN7 (Cl-/H+ antiporter 7)
- YIF1B (Yip1 interacting factor homolog B, membrane trafficking protein)
- DKK3 (dickkopf Wnt signaling pathway inhibitor 3)
- P2RY1 (purinergic receptor P2Y1)
- CADM4 (cell adhesion molecule 4)
- MGAT3 (beta-1,4-mannosyl-glycoprotein 4-beta-N-acetylglucosaminyltransferase)
- HPS1 (HPS1 biogenesis of lysosomal organelles complex 3 subunit 1)
- HUWE1 (HECT, UBA and WWE domain containing E3 ubiquitin protein ligase 1)
- BRME1 (break repair meiotic recombinase recruitment factor 1)
- TTC9 (tetratricopeptide repeat domain 9)
- PGM5 (phosphoglucomutase 5)
- ACVRL1 (activin A receptor like type 1)
- HNF4A (hepatocyte nuclear factor 4 alpha)
- ATF5 (activating transcription factor 5)
- PIK3R4 (phosphoinositide-3-kinase regulatory subunit 4)
- LDLRAD4 (low density lipoprotein receptor class A domain containing 4)
- ACACB (acetyl-CoA carboxylase beta)
- FRMD1 (FERM domain containing 1)
- CFAP70 (cilia and flagella associated protein 70)
- KIFC1 (kinesin family member C1)
- COL6A1 (collagen type VI alpha 1 chain)
- CNGA1 (cyclic nucleotide gated channel subunit alpha 1)
- NIPAL3 (NIPA like domain containing 3)
- PAWR (pro-apoptotic WT1 regulator)
- ACP3 (acid phosphatase 3)
- AKAP8L (A-kinase anchoring protein 8 like)
- DRICH1 (aspartate rich 1)
- MMP14 (matrix metallopeptidase 14)
- FAM162A (family with sequence similarity 162 member A)
- FAM135A (family with sequence similarity 135 member A)
- NPTX1 (neuronal pentraxin 1)
- TFPI (tissue factor pathway inhibitor)
- SCAND2P (SCAN domain containing 2 pseudogene)
- HRG (histidine rich glycoprotein)
- PTPN22 (protein tyrosine phosphatase non-receptor type 22)
- PDE7B (phosphodiesterase 7B)
- HLA-DOA (major histocompatibility complex, class II, DO alpha)
- SCNN1A (sodium channel epithelial 1 subunit alpha)
- SAMD4A (sterile alpha motif domain containing 4A)
- HNRNPU (heterogeneous nuclear ribonucleoprotein U)
- BRF1 (BRF1 general transcription factor IIIB subunit)
- GABARAPL3 (GABA type A receptor associated protein like 3 (pseudogene))
- PDE6C (phosphodiesterase 6C)
- RETN (resistin)
- GFOD3P (Gfo/Idh/MocA-like oxidoreductase domain containing 3, pseudogene)
- N4BP2L1 (NEDD4 binding protein 2 like 1)
- PLCH2 (phospholipase C eta 2)
- RAG1 (recombination activating 1)
- TFR2 (transferrin receptor 2)
- DEFA4 (defensin alpha 4)
- CSF2 (colony stimulating factor 2)
- CD1E (CD1e molecule)
- PCDHGA11 (protocadherin gamma subfamily A, 11)
- HLA-DRB1 (major histocompatibility complex, class II, DR beta 1)
- TP53I11 (tumor protein p53 inducible protein 11)
- PKD1L1-AS1 (PKD1L1 antisense RNA 1)
- LDB3 (LIM domain binding 3)
- EDN3 (endothelin 3)
- AKT2 (AKT serine/threonine kinase 2)
- TRIM10 (tripartite motif containing 10)
- G3BP1 (G3BP stress granule assembly factor 1)
- ABCG4 (ATP binding cassette subfamily G member 4)
- CNN1 (calponin 1)
- RARRES2 (retinoic acid receptor responder 2)
- IFITM1 (interferon induced transmembrane protein 1)
- CCL27 (C-C motif chemokine ligand 27)
- TMPRSS11D (transmembrane serine protease 11D)
- ANGPTL2 (angiopoietin like 2)
- UCHL1 (ubiquitin C-terminal hydrolase L1)
- OMD (osteomodulin)
- ETV5 (ETS variant transcription factor 5)
- NDUFB7 (NADH:ubiquinone oxidoreductase subunit B7)
- OR2B6 (olfactory receptor family 2 subfamily B member 6)
- SLC7A8 (solute carrier family 7 member 8)
- FLJ22184
- B9D2 (B9 domain containing 2)
- CREBZF (CREB/ATF bZIP transcription factor)
- KLK12 (kallikrein related peptidase 12)
- AQP3 (aquaporin 3 (Gill blood group))
- ELF5 (E74 like ETS transcription factor 5)
- TTLL1 (TTL family tubulin polyglutamylase complex subunit L1)
- OPCML (opioid binding protein/cell adhesion molecule like)
- LILRA2 (leukocyte immunoglobulin like receptor A2)
- RUNX1T1 (RUNX1 partner transcriptional co-repressor 1)
- FGF6 (fibroblast growth factor 6)
- DOCK9 (dedicator of cytokinesis 9)
- CDK13 (cyclin dependent kinase 13)
- GPR137 (G protein-coupled receptor 137)
- DHX34 (DExH-box helicase 34)
- BAZ2B (bromodomain adjacent to zinc finger domain 2B)
- AK5 (adenylate kinase 5)

Decreased expression (96):
SLC16A6, C1orf105, HSD17B8, EML4, TMEM74B, TAGLN3, WDR25, HHAT, EGF, FKBP5, AMDHD2, LINC00597, DHRS9, DENND4A, ANKH, SMG1, AMT, USP6NL, TCTN2, VASP, GPNMB, NDNF, SAYSD1, MEF2D, DAGLA,
NPY1R, DNAL4, ZXDB, PTPRS, ZNF76, SLC35F5, ARL14, GABRA2, TMA16, MRAS, SPANXC, ITK, CBS, RNF122, CBR4, ZNF268, LOC202181, OR7E156P, ARMCX4, ERO1B, BEGAIN, ZNF225, ZNF749, HIVEP3, ALPK1,
PIP, TBL1XR1, ASPHD1, NCALD, ST7L, GSTCD, LIMD2, HOXB2, PPP1R14D, IL32, BMERB1, GMPR, KLHL25, PREX2, A1CF, SEMA7A, XDH, MAGEA12, NEO1, DPF3, AKAP5, CLSPN, MEGF8, CISH, KDM8,
DGKE, MAGEA5P, COPZ2, RIN1, FLJ21369, GREB1L, MAL, FKRP, ZNF573, GK3, APOBEC2, ADAMTS5, RUNX1-IT1, MAGEB2, CD82, GAN, IFT70A, ERN2, OSMR, KCNMB4, GNG3
